# adrenosterone-5464

Organism: Homo sapiens
Source: Harmonizome dataset CMAP Signatures of Differentially Expressed Genes for Small Molecules
Set type: small molecule perturbation
Association: gene-small molecule associations by differential expression of gene following small molecule perturbation
Measurement: gene expression by microarray

Increased expression (100):
ADGRL1, ADM, ARHGAP33, ARHGAP44, ARHGDIG, ARHGEF1, ATP6V0A2, BMP1, C22orf46P, CCDC121, CCDC22, CDK5R1, CEACAM7, CEBPD, CEP164, CHRNA3, CLCN4, CNOT2, COA1, COL13A1, DMTN, DST, ELL2, EN1, EVA1B,
FAIM2, FAM120C, FEZ2, FGFR4, FN1, FOXA2, FOXL1, FSCN1, GABBR2, GAD2, GATM, GM2A, GPRIN2, GRIP2, HNMT, HOXA10, HSD17B2, ID2B, IDH2, IFI6, IFIT1, IFNA14, IGFBP6, IGSF1, IRF4,
IRF9, ITPR1, KCNH2, KCNMA1, KIAA0930, LAMC2, LIG3, LIG4, LPIN2, LUZP1, LUZP4, MAP3K1, MBTPS2, NDE1, NEB, NPR3, NR4A2, OR7E24, PHF7, PIGC, PIP4K2B, PLEKHF1, POU4F1, PPP2R3A, PRLR,
RCBTB2, RGS4, RNF19B, RPS6KA2, SEZ6L, SHMT1, SLC12A8, SLC67A1-AS, SOX13, SPN, SPTBN1, SPTLC2, TM4SF1, TMEM63A, TMT1A, TOP3B, TOX, TREM1, TRIL, UBA7, VCAN, WTAP, ZNF76, ZNF767P, ZNF821

Decreased expression (100):
DCP1A IRF2BP1 FURIN CCT6B RASA2 ZBTB39 MITF SMPDL3B RWDD2A RAB33B STARD13 CNNM1 IL17RA KDM5C SLC9A1 FAM86C1P RANGRF ZNF668 LIN7B MAPKBP1 MUC3A SLC26A2 CGREF1 STAG3L4 BCL11B
XYLT2 SCUBE2 MON1B RNH1 OR7E47P NOCT ATP8B2 TRMT2A BTBD3 EXOC5 KCNK15 ALPK1 ITPRID2 ZNF273 CWF19L1 RPL39L RTL8A CAPN5 HPS4 MC1R AFF4 KAT2A IDI2-AS1 DFFB ZNF212
CLSPN SIK1 MTARC1 USP5 YJU2 FGD6 ZNF639 FGGY PRMT7 GPX2 DNAJC3 SCN1B TAP1 REEP4 ZNF205 SLC4A8 FBRS ALKBH4 USB1 TRAF2 CISH TKFC KMT5A CD83 CPSF7
PIM2 UBQLN4 PANX1 KIFAP3 MB AHDC1 PRR3 TGFB1I1 METTL1 TCTN1 GADD45G SPINK4 ZNF74 USP27X MMP9 SMU1 TRPV1 LCP1 AMPD2 DNAH17 DYNC2H1 DCAF16 NPM3 TUBA3C TUBA3D
